LJP005 MCF10A 24H-erlotinib-1.11
Homo sapiens, Enrichr library LINCS L1000 Chem Pert

Set type: genes differentially expressed after treatment with a drug or compound
Resource: https://clue.io/

Up-regulated or higher (131):
SULT1A1, KRT19, MUC1, SLC1A1, ASPN, FOXO3, H2AC6, CXCL13, GSN, STS, MINDY1, RGS1, SELENBP1, ISG15, SAT1, TXNIP, NEBL, GPNMB, RAB25, ATP2B4, PIK3C2B, MXRA5, PROS1, CDC50B, LXN,
RIPOR2, SCGB1A1, PDGFD, SERPINF1, SLC67A1, BTG1, CEBPA, SCNN1A, AOPEP, GPX2, AKR1C2, SYNE2, C1R, SPTSSA, MME, SH3YL1, STOM, AKR1C1, ABHD4, GAA, IFI27, ACTA2, HSPB8, ZNF44, SLCO2A1,
TRIM22, S100A4, PYCARD, CELF2, DNAJB2, KRT8, CBLB, EFEMP1, CYB5R1, MXI1, AHNAK, CFB, YPEL5, PDCD4, TMT1A, TRIM29, DDR1, CYP4B1, FBLN1, GLUL, KLHL24, PLAAT4, CAPN1, VPS13B, RARRES1,
DNASE2, ARHGEF3, LMOD1, NOTCH3, COL3A1, WDR45, C3, IFNGR1, ORAI3, SCPEP1, RARRES2, CEACAM5, RASSF2, SMPDL3A, SULF1, DSP, NUPR1, CFLAR, AQP1, SOD2, IFITM1, KYNU, ADH1B, CFD, PRAF2,
CLU, LUM, LIMK2, FXYD3, ZNF91, C1S, WFDC2, GATA3, COL1A1, STK38L, BCAS3, LTBP1, IGBP1, COL21A1, GJA1, C1orf54, HOOK2, PLPP2, CTSD, ATF3, ID3, TSC22D3, DCN, LCN2, TRIM16,
STAT3, EFNA1, SYBU, DUSP1, F13A1, SPINT1

Down-regulated or lower (159):
ALDH1A3, ANP32E, ANXA3, APOBEC3B, ASF1B, ASPM, ATAD2, AURKA, AZGP1, BIRC5, BRCA1, BUB1, CCN1, CCNA2, CCNB2, CCNF, CDC20, CDC25A, CDC45, CDC6, CDCA3, CDCA4, CDCA8, CDK1, CDKN3,
CENPA, CENPN, CENPU, CEP55, CHEK2, CIT, CKS1B, COTL1, CSE1L, CXCL1, DBF4, DEPDC1, DKK1, DLGAP5, DNAJC9, DONSON, DTL, DUSP6, ECI2, EGR1, EIF4EBP1, EPB41L2, EREG, ESPL1, ETV5,
EXO1, EXOSC9, EZH2, FANCI, FEN1, FOSL1, FOXM1, FST, GAL, GINS1, GINS2, GTSE1, H4C3, HJURP, HMGA2, HMGB2, HMMR, IER3, ITGB5, KIF11, KIF14, KIF15, KIF18B, KIF20A, KIF23,
KIF4A, KPNA2, LBR, LIG1, LMNB1, MAD2L1, MAP4K4, MCM10, MCM2, MCM3, MCM4, MCM5, MCM6, MCM7, MKI67, MYBL2, MYBPC1, NAV3, NCAPG, NCAPG2, NCAPH, NDC80, NEIL3, NEK2, NPY,
PARP2, PBK, PCLAF, PCNA, PGAM1, PHGDH, PHLDA1, PIMREG, PLK1, POLE2, PRC1, PRIM1, PSAT1, PTTG1, PTX3, RAC2, RACGAP1, RAD51, RAD51AP1, RANBP1, RFC3, RFC4, RFC5, RRM2, SERPINE2,
SHCBP1, SMC4, SNRPB, SPC25, SPDL1, SPRY2, SRM, SRSF6, STEAP1, STMN1, TACC3, TCL1A, TFAM, TIPIN, TK1, TMEM158, TMEM97, TMPO, TNC, TNNT1, TOP2A, TPX2, TRIP13, TTK, TUBB,
TUBB4B, TUBB6, TYMS, UAP1, UBE2C, UBE2S, VRK1, YKT6, ZWINT
